Organism: Homo sapiens
Source: CM4AI KOLF21J CRISPRi Gene Perturbation Atlas, Harmonizome

Up-regulated genes (212):
AADACL3, ABAT, ABCA13, ADAM17, ADGB, ADRB2, ADTRP, AGGF1, AHCYL2, AHSG, APOA2, APOL3, ARHGAP40, ARID1B, ARMS2, ARSH, ASB10, ASCL5, AVPI1, BCAS3, BDKRB2, BTN1A1, C20orf144, C22orf42, CATIP,
CCNO, CD19, CD48, CD68, CD80, CDH20, CEBPE, CFAP126, CNTNAP2, COX8A, CPB1, CSNK2A2IP, CTDSPL, CTSF, CXCL16, CYBB, CYP4F12, DCT, DGAT2L6, DHCR24, DHX32, DLL4, DMC1, DQX1, DRC7,
EGR2, EMCN, EPHA3, ERICH6, ERVH48-1, ERVV-1, EZHIP, FAM237B, FBXO39, FGF6, FGF8, FIZ1, FMO1, FOXP3, FSHR, GAL3ST2, GALNTL5, GALR2, GARRE1, GCNT3, GDF9, GIGYF2, GLIPR1, GNA11, GNG8,
GOLGA8M, GOLGA8N, GP5, GPR150, GPR62, H3-5, H4C14, HLA-DQB2, HLA-DRB5, HMX3, IL17B, IL37, ING2, ITK, ITPKA, IYD, LCN15, LRRC40, LRRC43, LRRD1, LTB, LY6H, LY6L, MAP1B, MDFIC2,
METTL22, METTL25, MS4A15, MS4A6A, MT4, MUC20, MYADML2, MZB1, NCOA6, NFILZ, NLRC3, NOP53, NOS2, NOTCH2NLB, NPPC, NPR3, NYAP1, OCM, ODF1, OR13G1, OR2T8, OR3A3, OR52E5, OR9A2, ORC1,
OTOP3, P2RX3, P2RY13, PANO1, PCDHGA3, PDF, PFN4, PITX1, PIWIL1, PLPP4, POLDIP2, PPP1R2, PPP1R3C, PRKACG, PRRT1B, PSD2, PSMD10, PYHIN1, RAB6C, RAB9B, RAMP3, RANBP3L, RAP1GDS1, RASA4, RASSF10,
REPS1, RFPL3, RGSL1, RNASE13, RNF125, S100G, S1PR5, SAV1, SGCA, SH3BGRL, SIGLEC11, SIGLEC15, SLC10A5, SLC11A2, SLC22A11, SLC22A16, SLC35D3, SLC39A5, SLC5A1, SLCO2B1, SLX1A, SNED1, SOX15, SPHKAP, SPMAP2L,
SRSF11, SSTR1, STAG2, STAP1, STYXL2, SUN3, SUPT20HL1, SYNGR4, SYTL4, TAS2R1, TBX1, TBX3, THSD8, TLR7, TM4SF19, TMEM176A, TMEM192, TMPRSS3, TNFRSF6B, TNFSF15, TRIM74, TRPA1, TRPV3, TSPAN1, TSPAN8,
TUB, TXLNB, UTS2B, VEPH1, ZDHHC17, ZFAND6, ZFP57, ZNF189, ZNF260, ZNF669, ZNF682, ZPLD1

Silenced gene: PTTG1IP
